BG-1002
Homo sapiens, Enrichr library LINCS L1000 Chem Pert Consensus Sigs

Set type: genes differentially expressed after treatment with a drug or compound
Resource: https://maayanlab.cloud/sigcom-lincs/#/Download

Up-regulated or higher (244):
ABAT, ABCA2, ACSF2, ADAMTS1, ADAMTS5, ADGRL2, ADIPOR2, ADO, ALDH3A2, AMIGO2, AMPD1, ANGPT1, ANXA11, AOC1, APBA2, AQP1, ARPP19, ASCC1, ASCL1, ATAT1, ATP1A2, ATP9A, AUTS2, BASP1, BCHE,
BST2, C2CD5, CA2, CADM1, CASD1, CBX1, CCL22, CCL5, CCN3, CCR7, CD200, CD74, CDC42, CDC42EP3, CHD7, CHEK1, CHMP4A, CKM, CLEC2D, COG7, COL6A1, COL9A2, COLEC12, CPSF1, CREM,
CRLF1, CRYAB, CSRP1, CX3CR1, DCSTAMP, DDX17, DES, DFFA, DLD, DNAJA3, DPYSL3, EFNB2, EIF4G3, ENO2, EPHA3, ERBB2, FABP7, FANCG, FEZ1, FGR, FHL1, FLNC, FNBP1, FOSL2, FOXC1,
FOXG1, FPGS, FXYD2, G0S2, GABARAPL1, GNAS, GOLGA8A, GOLM1, GPC4, GPR183, GRIA2, GTF2IRD1, HAPLN1, HEY1, HMG20B, HMGB1, HNRNPH3, HOXB13, HSPB7, ID1, ID4, IL13RA2, INSIG1, ISYNA1, ITGA8,
ITGAM, ITGBL1, ITPKB, IVNS1ABP, JPT2, KCNN2, KLK5, KRT14, LAPTM4B, LCN2, LGALS2, LGALS3BP, LGALS8, LMBR1L, LPCAT1, LPXN, LRRN3, LSP1, LUM, MAOB, MAPK1IP1L, MBP, MDFIC, MDK, MEIS2,
MFAP2, MFSD12, MIA, MINK1, MME, MMP2, MN1, MOXD1, MPDZ, MRPS16, MSMB, MSRB1, MXRA5, MYH14, MYH2, MYL1, NCK2, NCKAP1L, NES, NFASC, NOTCH1, NPIPA1, NR4A1, NR4A3, NRCAM,
NREP, NUP210, NXN, OLFM4, PAM, PCOLCE, PDE4D, PDLIM3, PFN2, PGGHG, PIEZO2, PIK3C2B, PIK3CD, PIK3R1, PIP5K1A, POSTN, PPL, PPP2R3A, PPP2R5E, PPP3CB, PRDX2, PRKCA, PRKD1, PSIP1, PTGIS,
PTN, PUF60, PYGM, RAB27A, RAD23B, RAP2A, RBKS, RGS2, RGS3, RHOBTB1, RIN2, RNF167, ROGDI, RXRA, SAMSN1, SASH3, SCRG1, SCRN1, SDHA, SEMA4C, SGCG, SHB, SLC16A6, SLC39A4, SLC7A1,
SLC7A7, SLCO4A1, SLIT2, SMC1A, SNX7, SOBP, SOD3, SOX9, SPATA20, SRGN, SRRM2, SRSF5, STUB1, SULF1, SVIL, SYNM, TAX1BP3, TESK1, TFPI2, TGFBR3, THBS2, TNC, TNNC2, TNNI2, TNNT1,
TOX, TRPC1, TRPS1, TUBGCP3, TVP23B, TWIST1, VCAM1, VEGFC, VEZF1, VGLL4, VOPP1, WSB1, WWTR1, ZDHHC6, ZFP36L2, ZNF266, ZNF331, ZNF586, ZNF93

Down-regulated or lower (245):
VAMP1, SAP30, FKBP5, ERO1A, TENT5A, MXRA7, CD55, GDE1, KLHDC2, ACAT1, GADD45A, EHF, CYBA, HSPA2, TIMM17B, TPRKB, PLK2, SLC31A2, SFRP4, EIF3M, SLC39A8, EAF2, FBL, PID1, SORL1,
CRK, ITGA6, CLU, HEBP1, SLC7A11, CKS2, COQ10B, PIP5K1B, ENTPD3, GNAQ, PDZD2, ALDH1A1, RAB32, HOXC6, FGF13, DIO2, HSPA14, GLTP, PHLDA2, GAD1, TRAPPC6A, PON3, PTK6, TUFT1, HSPA12A,
THY1, TXN, TFB2M, ZYX, GORASP2, ABHD5, DFFB, EPS8, MOAP1, EIF1AY, RABAC1, PDZD8, NCK1, AZGP1, CLCA2, PAQR3, UBE2G2, NRXN3, DAP, NOP16, SELENOP, SYNGR3, SLC30A1, MRPS12, FBXO11,
RPS4Y1, TBC1D9, ZW10, CYP4B1, CD59, IGF2BP3, CAV1, SLC24A3, TBC1D8, STXBP6, OAS3, CD9, MORC4, ATP1A1, IRF6, CAV2, DLK1, EMP3, PTGES, UGP2, ADM, CEACAM6, HBB, INPP5F, METAP2,
CFH, GLUL, F2RL1, IL18, TGFA, CELF2, GCH1, SV2C, NTRK2, F2R, CPA3, PCSK6, SYBU, ITGA4, DDX3Y, DAAM1, CCL2, CSTA, OLFM1, LSM5, PPM1A, KIAA0040, NUPR1, MAN2A1, IDO1,
B3GNT2, CITED2, WT1, SERP1, HK2, LXN, LMO2, PPP3CA, ZC3H15, SPATS2L, SYT1, SCAND1, UBE2S, LAMP5, OSBPL3, CD99, RBM47, TSPAN7, SWAP70, EXT2, SHC1, YWHAH, PKP2, XK, FASTKD5,
MRPS30, CCN1, BIRC3, SF3B5, TCN1, DSG3, PLAT, SEC61G, C4BPA, TOMM34, EGLN3, MAP3K9, TMEM126B, NPL, XBP1, NEFM, EIF5, TM4SF1, MZT2A, GPRC5C, PLAAT4, STAR, TMT1A, CTR9, KRT6A,
PIP, ELOVL5, OXTR, RELB, PDCD5, ZNF165, FBXO21, SERPINF1, NFKBIB, CDC42EP4, CILP, ZBTB16, TCEAL9, MFAP5, ZMAT3, TXNL1, ORM1, ADGRG2, HPRT1, CST1, LAMA2, LBH, BIK, GHR, PRC1,
LIMS1, UST, MMP10, PTH2R, COXFA4L2, SPTBN1, SLC2A1, TSPAN13, HSPA4L, VSNL1, MMP12, TIMM9, CLEC11A, HOXD1, MKNK2, CDKN3, TCIM, HEATR1, PELO, GCA, OSMR, PTPRZ1, KDM5D, VRK1, SLC25A5,
GABRE, MBD2, ITPR1, MAOA, HCCS, TBPL1, ITM2A, HP, GALNT3, CST3, MYB, RAB9A, ALCAM, ITGB1BP1, SLIRP, TESC, HHEX, MAP2K1, ANXA1, PDIA5
